Organism: Homo sapiens
Source: Enrichr library LINCS L1000 Chem Pert
Set type: genes differentially expressed after treatment with a drug or compound
Resource: https://clue.io/

Up-regulated or higher (62):
ADCY2, ADCYAP1, AP2S1, ARFGAP1, ASRGL1, ATP2C1, C2CD5, C5, CA4, CAPRIN1, CBLL1, CDH3, CEP76, CMAS, CNDP2, CPD, DDX28, DIMT1, DPF2, DYNC1LI2, EHD2, EPS15, GYS1, HNRNPA3, HTR2C,
HTR3A, HUS1, IL6ST, IPO9, ITCH, JUN, KIAA0894, KIF2C, MAPRE3, MNAT1, NQO2, NR0B2, NSDHL, PAX4, PDGFRA, PIGH, PLCE1, PLSCR2, PLXDC1, PPP1R14B, PRX, PTN, RFX1, SLC29A1, SLC30A10,
SLC38A6, SMNDC1, SPPL2B, TBC1D1, TCF20, TSKU, UTP14A, VAPB, VEGFA, WASHC3, ZNF33B, ZNF512B

Down-regulated or lower (59):
ABHD2, ADSL, ALDH9A1, ALDOA, AOX1, AQP4, ARHGAP25, ASGR1, B3GALT2, CACNB1, CADM4, CAMK1G, CCNB1, CD24, CDK2, CEP68, CETN3, CLEC1B, CORO1A, CREBL2, DCAF7, DDR1, DNAJC1, DNPH1, DPY19L2P2,
EHD1, EML3, ETV5, EVA1B, EXOSC5, FAM120A, FBXO38, FEN1, FMO2, FZD7, GAPDH, GP2, GRIN2C, GSTZ1, HROB, IL13RA1, KNOP1, MELK, NALF2, NRCAM, RASGRF1, RTN2, SDHB, SLC25A16, TUBB6,
ZNF586, ZNF783, ZNF79, ZNHIT2, ZNHIT3, ZNHIT6, ZSCAN12, ZSCAN16, ZYX

Set: CPC014 HA1E 6H-hy-13001-10.0
